Organism: Homo sapiens
Source: Harmonizome dataset LINCS L1000 CMAP Signatures of Differentially Expressed Genes for Small Molecules
Set type: small molecule perturbation
Association: gene-small molecule associations by differential expression of gene following small molecule perturbation
Measurement: gene expression by L1000 assay

Increased expression (84):
YBX3 HERPUD1 HBP1 IGHM AZGP1 FZD1 RCBTB2 LGALS4 GDF15 NID1 TRDV3 IGKV4-1 ADGRG1 TRIB3 VEGFA TSC22D3 LDLR UPP1 DNAJB9 CD200 SULF1 THBS2 RGS16 DPP4 RGCC
CDC50B INSIG1 DIPK1A CHI3L1 PDGFRL CHAC1 ASNS GADD45A NPTX2 HYOU1 DOK5 PLA2G4A TTC39A MAFF LPAR6 LY96 ARG2 TRD NUPR1 CPE COL11A1 RAP1GAP CD93 IGKV1-5 SARS1
COL8A2 KDM3A 1060P11.3 SCD PLEKHM1 IGHD CD55 LXN ISG20 IGFBP5 SDC1 WARS1 HMOX1 RNF128 SLC38A1 TENM1 CRABP2 ENOPH1 CEP15 HMGCS1 CCR2 XBP1 SPINK1 KRT15 GSE1
MTMR11 CES2 LMO3 ATP11B PRUNE2 FUT1 DDIT3 NEB DDIT4

Decreased expression (56):
- ADRB2 (adrenoceptor beta 2)
- ANXA3 (annexin A3)
- AP2B1 (adaptor related protein complex 2 subunit beta 1)
- ARL6IP5 (ARF like GTPase 6 interacting protein 5)
- ATF5 (activating transcription factor 5)
- CALD1 (caldesmon 1)
- CCND1 (cyclin D1)
- CD320 (CD320 molecule)
- CD59 (CD59 molecule (CD59 blood group))
- CDC25A (cell division cycle 25A)
- CKS2 (CDC28 protein kinase regulatory subunit 2)
- CLDN1 (claudin 1)
- CLU (clusterin)
- COL4A2 (collagen type IV alpha 2 chain)
- CRIP1 (cysteine rich protein 1)
- CSGALNACT1 (chondroitin sulfate N-acetylgalactosaminyltransferase 1)
- CST3 (cystatin C)
- CTSG (cathepsin G)
- CYTL1 (cytokine like 1)
- DDX17 (DEAD-box helicase 17)
- DKK1 (dickkopf Wnt signaling pathway inhibitor 1)
- ELK3 (ETS transcription factor ELK3)
- EMP3 (epithelial membrane protein 3 (MAM blood group))
- FOLR1 (folate receptor alpha)
- FOXC1 (forkhead box C1)
- GATA2 (GATA binding protein 2)
- GLIPR1 (GLI pathogenesis related 1)
- GNAI1 (G protein subunit alpha i1)
- GRIA2 (glutamate ionotropic receptor AMPA type subunit 2)
- HOXC6 (homeobox C6)
- ID1 (inhibitor of DNA binding 1)
- IGFBP7 (insulin like growth factor binding protein 7)
- IL6ST (interleukin 6 cytokine family signal transducer)
- LDHB (lactate dehydrogenase B)
- LGALS3BP (galectin 3 binding protein)
- LTF (lactotransferrin)
- NAT1 (N-acetyltransferase 1)
- NGRN (neugrin, neurite outgrowth associated)
- NPY (neuropeptide Y)
- PIK3R1 (phosphoinositide-3-kinase regulatory subunit 1)
- PRKACB (protein kinase cAMP-activated catalytic subunit beta)
- PRPF4 (pre-mRNA splicing tri-snRNP complex factor PRPF4)
- PTGES (prostaglandin E synthase)
- RPA3 (replication protein A3)
- SERPINE2 (serpin family E member 2)
- SLC26A2 (solute carrier family 26 member 2)
- SLC39A8 (solute carrier family 39 member 8)
- SRPX (sushi repeat containing protein X-linked)
- SUV39H1 (SUV39H1 histone lysine methyltransferase)
- TBC1D4 (TBC1 domain family member 4)
- TCN1 (transcobalamin 1)
- TENT5A (terminal nucleotidyltransferase 5A)
- TGFBR2 (transforming growth factor beta receptor 2)
- TIMM22 (translocase of inner mitochondrial membrane 22)
- TMX4 (thioredoxin related transmembrane protein 4)
- TSPAN13 (tetraspanin 13)

Gene list: BRD-A19633847_PERHEXILINE MALEATE_HCC15_6.0_h_10.0_um
